Organism: Homo sapiens
Source: CM4AI KOLF21J CRISPRi Gene Perturbation Atlas, Harmonizome

Up-regulated genes (225):
ADH1A, ALPK2, ANAPC2, ANKRD34A, ANP32E, AP1G1, APLNR, APOD, APPL1, AQP6, ARHGAP15, ARHGAP36, ARL5C, ASB10, BIRC3, BPNT1, BTNL8, C19orf44, C3orf80, CALHM3, CAP2, CD22, CD34, CD68, CDH9,
CDKN2A, CFAP184, CFAP299, CFP, CHAC1, CHCHD3, CHTF8, CIITA, CIMIP2B, CIMIP3, CLCA4, CLDN14, CLEC5A, CLEC7A, CLNK, CLRN3, CMTM5, COMP, CPO, CRTAM, CSF1R, CSNK2A3, CXorf65, CYBB, CYP2J2,
DCN, DDN, DHX33, DMBX1, DNAJB13, DRD2, DUXB, DYNAP, EBF2, EBNA1BP2, EMSY, ENPP6, EPYC, EVI2A, FAM220A, FBXO42, FER1L6, FEZF2, FMR1NB, FOLR2, FOXE3, FYB1, GABRA3, GABRD, GBA3,
GBP6, GJB3, GJB5, GLRA3, GOLGA8N, GP2, GPR26, GPR85, GSTM5, GTF2A1L, HHATL, HLA-DQA1, HOMER1, HRCT1, HRG, IFIT1B, IFITM5, IGIP, IHO1, IL12RB1, IL15RA, IL16, IL24, IL37, IMPG1,
IQCF1, IRX4, ITK, KCNC2, KCNJ15, KCNK7, KCNK9, KDM4B, KIAA2012, KIF21A, KLLN, KRI1, L1CAM, LAMP5, LAS1L, LBX2, LETM1, LGSN, LIMS4, LIPJ, LMX1A, LOC124900192, LRRC10B, LSG1, LY6G6C,
LY86, MAEL, MARVELD1, METTL21C, MIEN1, MISP3, MMS22L, MPO, MTNR1B, MYEOV, N4BP2L2, NFXL1, NPIPB8, NUDT18, ODAM, OR10A6, OR2AJ1, OR52E5, OR52E8, OR5V1, OR7D2, OR9A2, PADI6, PASD1, PATE3,
PAX6, PAX9, PCDHGA7, PDIA2, PFN4, PHACTR3, PI16, PILRA, PIWIL3, PLA2G4B, PNLIPRP2, PNOC, POLR1A, PRICKLE4, PRR18, PRSS50, PSKH2, PTER, PTGER2, PTPRH, PVRIG, PYHIN1, RAD51AP2, RAX2, RBM23,
RHOBTB3, RNF24, RORC, RS1, SAA1, SACK1H, SCGB3A1, SDSL, SELPLG, SERPINA11, SLC11A1, SLC22A16, SLC39A4, SLC6A1, SMCO1, SMIM28, SMIM35, SMIM38, SPATA22, SPATA31A1, SPDL1, SRD5A2, SRSF9, SSTR1, STMN4,
SYNGR4, SYT15, TAF7L, TAS2R3, TAS2R46, TEX48, TG, TH, TMEM270, TMPRSS13, TMPRSS3, TRIM7, TRPV6, TSPAN1, TSPAN32, TTR, TXNDC2, VIT, WDFY1, WFDC11, WNT8B, ZBED6, ZNF235, ZNF467, ZNF75D

Silenced gene: ZNF487
